Set: LJP005 HS578T 24H-dovitinib-3.33
Species: Homo sapiens
Database: Enrichr library LINCS L1000 Chem Pert
Set type: genes differentially expressed after treatment with a drug or compound
Resource: https://clue.io/

Up-regulated or higher (61):
ACTA1, APOE, AQP1, AQP3, ASS1, BBOX1, CEBPD, CHI3L1, CLU, COL10A1, COL11A1, COMP, CRABP2, CRIP1, CRYAB, CXCL12, DCN, DLK1, EFHD1, ESRP1, FAM117A, FGFR2, GAS1, GLS, GPNMB,
GSN, H2BC12, HBB, ID4, ISG15, JAM3, KRT15, KRT19, LRRC15, MAP7, MEIS1, MFAP5, MT1F, MYCN, NNMT, NPR3, NUPR1, PLIN2, PPFIBP2, RAB25, RASGRP1, RBKS, S100A14, S100A8, SCGB2A2,
SH3YL1, SLC1A1, SLC7A7, SOX4, SPINT1, SPINT2, SULF1, THBS2, TNFRSF11B, TSC22D3, VCAM1

Down-regulated or lower (55):
PHLDA2 IGHD MET STMN1 TFPI2 IFRD2 PSPH ANPEP CLGN PCCB FOSL1 CTSC TSPAN8 ALDH1A3 PHLDA1 ZWINT CSGALNACT1 NR2F2 GCLC SLC6A14 IGHM CXCL1 LSM5 MCM2 PCNA
DTL HMGA1 TGFBI IGF2BP3 HLA-DQA1 S100P E2F2 LIG1 SERHL2 MCM3 DUT RFC2 CDC6 HLA-DQB1 FEN1 STEAP1 LGR5 CCL20 CXCL8 MCM5 TGFBR2 NPY CXCL3 STX1A MYO10
TESC COL13A1 SEMA3C ETV5 RRM2
